Gene list: Indacaterol (maleate)_SW480
Species: Homo sapiens
Database: Harmonizome dataset Tahoe Therapeutics Tahoe 100M Perturbation Atlas
Description: Indacaterol (maleate) perturbation in SW480 cell line (Tahoe Therapeutics)
Set type: drug perturbation
Association: gene-drug perturbation associations by differential expression of gene following drug perturbation
Measurement: gene expression by RNA-seq

Increased expression (100):
EZR, ESYT2, ETNK1, NFAT5, OGA, ARHGEF12, ITGA6, DCBLD2, UBA6, LMO7, BRWD3, PDGFA, ANLN, ERRFI1, TMEM41B, CEMIP2, RICTOR, ITGB1, DSCAM, ITPRID2, KMT2C, WDFY2, ABHD2, AFDN, CEP95,
SPRED2, BIRC6, COPA, P4HA1, SBF2, ROBO1, EFNB2, CD46, USP9X, VCL, KDM6A, FYN, MYH9, LRCH1, ASAP2, GBE1, B4GALT5, SUCO, TM9SF2, ADAM17, ARL5B, KDM3A, SETD5, HELZ, SNX9,
EEF2, MACC1, TNKS, FHIP1A, JAG1, RPS6KA3, SEMA3A, GARS1, NPTN, JMJD1C, MARCHF6, ZFC3H1, PGK1, MORF4L2, PRAG1, ANO6, PPP2R2A, ZNF654, SERINC1, NUP58, HSD17B12, RASA3, USP3, SPAG9, MINDY2,
ANXA11, MXD1, CTNND1, PSME4, TNFRSF10B, HIVEP2, RLIM, KDM7A, TOP2B, GAN, CCDC82, YME1L1, USP34, TMCC1, TMEM39A, PPP6R3, RBM39, WDR45B, TENT2, KIF16B, ZNF292, EPS8, PDE8A, ABI1, ARRDC3

Decreased expression (100):
- HSP90AA1 (heat shock protein 90 alpha family class A member 1)
- PTMA (prothymosin alpha)
- TPT1 (tumor protein, translationally-controlled 1)
- RPL35A (ribosomal protein L35a)
- RPS6 (ribosomal protein S6)
- GAPDH (glyceraldehyde-3-phosphate dehydrogenase)
- TMSB10 (thymosin beta 10)
- CCND1 (cyclin D1)
- RPS8 (ribosomal protein S8)
- RPL23 (ribosomal protein L23)
- NKD1 (NKD inhibitor of Wnt signaling pathway 1)
- RPS19 (ribosomal protein S19)
- RPLP1 (ribosomal protein lateral stalk subunit P1)
- RPL37A (ribosomal protein L37a)
- FTL (ferritin light chain)
- SDK1 (sidekick cell adhesion molecule 1)
- RPL26 (ribosomal protein L26)
- ACTG1 (actin gamma 1)
- RPL31 (ribosomal protein L31)
- RPLP2 (ribosomal protein lateral stalk subunit P2)
- RPS24 (ribosomal protein S24)
- CDH13 (cadherin 13)
- RAD51B (RAD51 paralog B)
- RPS25 (ribosomal protein S25)
- RPS13 (ribosomal protein S13)
- PDE4D (phosphodiesterase 4D)
- WWOX (WW domain containing oxidoreductase)
- VIM (vimentin)
- IMMP2L (inner mitochondrial membrane peptidase subunit 2)
- RPS12 (ribosomal protein S12)
- MT2A (metallothionein 2A)
- RPS3 (ribosomal protein S3)
- RPS27A (ribosomal protein S27a)
- RPL12 (ribosomal protein L12)
- HMGA1 (high mobility group AT-hook 1)
- CDK6 (cyclin dependent kinase 6)
- RPL19 (ribosomal protein L19)
- RPL9 (ribosomal protein L9)
- RPL11 (ribosomal protein L11)
- HSPD1 (heat shock protein family D (Hsp60) member 1)
- KRT18 (keratin 18)
- RPS23 (ribosomal protein S23)
- NAV2 (neuron navigator 2)
- RPL36A (ribosomal protein L36a)
- RPL5 (ribosomal protein L5)
- YWHAB (tyrosine 3-monooxygenase/tryptophan 5-monooxygenase activation protein beta)
- RPL28 (ribosomal protein L28)
- LDHA (lactate dehydrogenase A)
- EIF5B (eukaryotic translation initiation factor 5B)
- RBP1 (retinol binding protein 1)
- RPS14 (ribosomal protein S14)
- RPS17 (ribosomal protein S17)
- RPS16 (ribosomal protein S16)
- RPL35 (ribosomal protein L35)
- RPL34 (ribosomal protein L34)
- INTS6 (integrator complex subunit 6)
- RPL38 (ribosomal protein L38)
- RPS5 (ribosomal protein S5)
- EXOC4 (exocyst complex component 4)
- RPS29 (ribosomal protein S29)
- RPLP0 (ribosomal protein lateral stalk subunit P0)
- ADGRL2 (adhesion G protein-coupled receptor L2)
- RPS11 (ribosomal protein S11)
- RPS21 (ribosomal protein S21)
- HMGB1 (high mobility group box 1)
- SKAP1 (src kinase associated phosphoprotein 1)
- RPL7A (ribosomal protein L7a)
- AGAP1 (ArfGAP with GTPase domain, ankyrin repeat and PH domain 1)
- TUBA1B (tubulin alpha 1b)
- RPL36 (ribosomal protein L36)
- HNRNPA2B1 (heterogeneous nuclear ribonucleoprotein A2/B1)
- RPL27A (ribosomal protein L27a)
- FHIT (fragile histidine triad diadenosine triphosphatase)
- BPTF (bromodomain PHD finger transcription factor)
- MYO1D (myosin ID)
- POTEF (POTE ankyrin domain family member F)
- RACK1 (receptor for activated C kinase 1)
- ROBO2 (roundabout guidance receptor 2)
- PA2G4 (proliferation-associated 2G4)
- LIMS1 (LIM zinc finger domain containing 1)
- MRPS6 (mitochondrial ribosomal protein S6)
- CTDSPL (CTD small phosphatase like)
- TPI1 (triosephosphate isomerase 1)
- S100A10 (S100 calcium binding protein A10)
- NOP56 (NOP56 ribonucleoprotein)
- PFN1 (profilin 1)
- ENO1 (enolase 1)
- RPL37 (ribosomal protein L37)
- TUBB4B (tubulin beta 4B class IVb)
- RPL32 (ribosomal protein L32)
- RPS10 (ribosomal protein S10)
- SLC5A3 (solute carrier family 5 member 3)
- RPS15 (ribosomal protein S15)
- RPS20 (ribosomal protein S20)
- CBX3 (chromobox 3)
- AHNAK (AHNAK nucleoprotein)
- SNTB1 (syntrophin beta 1)
- HSPH1 (heat shock protein family H (Hsp110) member 1)
- RPL7 (ribosomal protein L7)
- RPL27 (ribosomal protein L27)
